Gene set: GSE201217_3_v_1_usf2_mouse
Species: Mus musculus (genes given as human orthologs)
Database: Harmonizome dataset RummaGEO Gene Perturbation Signatures
Description: pwk senescent tail primary fibroblast wt ionizing radiation 15 gy vs usf2 shrna treated pwk senescent days tail primary fibroblast knockdown ionizing radiation 15 gy (RummaGEO, )
Study: GSE201217
Link: https://rummageo.com/term-search?q=GSE201217
Set type: gene perturbation
Association: gene-gene perturbation associations by differential expression of genes across RNA-seq samples from NCBI GEO
Measurement: gene expression by RNA-seq

Increased expression (1487):
GDF5, ENTREP3, ELOVL5, CDH22, NUMA1, GPN2, CHMP2B, CA11, ZBTB6, SRXN1, GLCE, RAP1B, LTBP1, SNRPN, SLC2A1, PCDH7, DHX15, PGS1, TAX1BP1, PAIP1, SCN1B, FAM180A, MMP11, PGM1, MTX1,
TM2D2, RSPO1, NOL7, CGGBP1, CCDC102A, PKM, CIAO1, SNX29, SLX9, ITPRIPL2, TMX1, RPS6KA4, OTUD3, FAM162A, BMPR1B, HDGFL2, PAFAH2, LXN, PAFAH1B2, TEX264, SUMO3, RNF5, NUBP2, DNPEP, RALBP1,
VGLL4, MRPL4, ITGB5, ZNHIT1, TWF2, C19orf12, NRTN, MED24, BDNF, CREBL2, CPE, AP5B1, HK1, RIMKLA, SCAND1, CRMP1, SYNGR3, PPP2R5E, CALD1, DAP, SIGMAR1, SAR1B, PLCB3, SGTB, WASHC1,
PSMF1, ARPC3, JUND, ASCL2, LRP10, UFSP1, CCDC47, EVA1B, CFAP410, PIK3R2, INHBB, PPM1L, NUDT3, CRY2, DDX54, COX6A1, DYNLL2, TBC1D2, IKBKB, TMEM238, CNP, RAB1A, MASP1, AAGAB, GANAB,
RHOG, NDEL1, CAAP1, TMED5, POR, SIPA1L3, REEP3, ANXA1, STAT6, TMEM214, KCNAB2, CARD14, MAP4K5, GET3, DIPK1B, NFE2L2, ZSWIM5, KCNA1, RALY, NAB1, PPM1M, C12orf43, HCN2, SUN2, FAM43B,
RASL10B, EXOC2, WNT11, PRCP, SGTA, RPA1, VEGFB, POLR3K, TMEM100, PHF3, RAB5A, EXOC3, ANXA5, CCDC85C, NXPH3, RRAGA, DPY19L4, UNC119, LNPEP, ANKRD13A, ST3GAL2, FSD1, SLC27A4, ANKRD13D, PTBP3,
CYP26C1, DPP9, NME7, PRMT2, TYW5, IFRD1, EFNA2, AFG2B, TPRG1L, NUDCD1, SNX17, SAMTOR, HSD3B7, TMEM9B, ATP6V0A2, FER, ZNF180, HSDL2, GEMIN7, FNTA, RAB7A, TNPO2, STK10, TTYH1, B9D2,
ATP6V0E1, PPP1R21, ZFAND3, MYO5B, PAPSS1, ZNF775, ELMO2, ARPC2, PIP5K1C, AGGF1, RAB12, LRRIQ1, H3C13, SNX7, CHCHD2, TLK1, TNK2, WBP4, SLC75A1, CCNG2, ZNF219, TPI1, BICRAL, MGAT2, BUD23,
YWHAH, PRDX2, RPL14, NPSR1, GALNT1, PIGX, B3GAT3, STT3B, SLC16A11, NBN, TMEM41A, CMTM4, NAP1L2, NUP62CL, PRKCI, EEF1AKMT3, ADAMTS7, RYK, GRM4, TOPBP1, NDN, NFKBIL1, MAMLD1, RRAGC, SNX16,
THAP4, EID2, SCO2, PLEKHA3, SERINC3, FBF1, GCSH, NEFM, TECTA, JADE1, TRIM3, PIGH, MICU1, BLOC1S6, RAB5C, SUSD4, ZDHHC7, OCIAD2, RBM42, RBM15, YIF1B, NTN4, SSNA1, PKN1, SNX25,
DLG3, SAMD4B, RTN1, DEF6, GOLPH3, RAVER2, LRRC20, LIG4, SACK1F, HSPE1, CORO1C, HMOX1, PTPN22, SNCB, MARCHF2, CAVIN3, GATD3, KANK2, FBXW11, PDE10A, ABI3, KCTD10, ZNF771, LOC728392, PTGS1,
CYB5R5, EMC8, SUPT5H, CASTOR1, SELENOW, TACR1, MCFD2, PHTF1, TBC1D13, GJA1, STX12, ARL3, APP, GET4, IQCN, MLEC, GTPBP3, CRCP, ABI1, HLTF, CENPB, NPDC1, SPHK2, GJC2, RAVER1,
ARHGAP31, C11orf68, CBX6, TRIB2, STK24, DRC8, ZNRD2, TMEM184B, TRADD, RBM15B, CRK, NIPAL1, PPP2CB, HHIPL1, C11orf58, TYRO3, TPBGL, SH3BP1, NIBAN1, BORCS6, TMEM115, GORASP1, DOCK9, STX7, ISCU,
AKTIP, SH3GLB2, BCHE, ST6GALNAC6, SDC2, ZDHHC14, GREM2, GASK1B, ITPK1, RABAC1, MYO5A, ZDHHC8, JPH4, AP1S1, CAV2, ORMDL2, MBNL1, CIC, TLE6, BAG1, HNRNPU, GALM, SH3BGRL3, CALM2, GATAD1,
RNASEH2C, PGAM1, CDKN1C, CBARP, COMMD3, ABCB9, CDC42BPG, ZWINT, TMEM132E, ELK3, EGLN1, NUPR1, RELL2, TAP2, TRAPPC6B, CLIC6, ANKRD42, UBE2R2, OSBPL9, GPBP1, MFSD6, PET117, SLC35B2, GAS7, CROCC,
EPN1, NIBAN2, PREX1, HSPA1A, TRIM65, FNBP1L, AFAP1, ZFYVE21, GPR108, ZNF575, FOXRED2, PPP1R16A, TKT, C11orf97, CALM3, GADD45GIP1, PCMT1, NCLN, RIPK2, CLPP, CHRAC1, TOX3, NDE1, KATNAL1, AMPD3,
NRP2, SART1, TRIM23, ITPR3, AP3D1, RNF20, ARHGEF1, TMEM129, YIPF3, STARD3NL, RARG, LEMD2, WASL, STX2, MTCH1, GSPT1, GNL1, SGSH, CRIM1, DIXDC1, FBXW8, DNAJC1, FIZ1, GAS2L1, EMC10,
MNT, RPL21, C1RL, ISOC2, TBC1D17, GRIK2, EGLN2, ANKS3, HSPA4L, DTX1, RPUSD1, ANP32A, CREBRF, GABARAPL1, DPY19L1, TFIP11, TSSK6, DHX38, RFX1, ZNF367, PGD, SNAPC2, SEC14L1, MPST, KIF26A,
OSBPL5, CAMKK1, EML1, UHMK1, EFHD2, GLUD1, PALM, GNA11, MTUS1, NUCB1, TCF24, SMURF2, SERP1, TAF15, NETO2, CLINT1, AP3B1, KCTD17, CLDN7, TTC7A, ANAPC2, PPP2R2D, MAD1L1, VPS26A, APBA3,
LMTK1, MOCS3, PRRG2, DDIT4, AKR1A1, MAX, NT5C, PEX6, LAMTOR2, ASCC1, ZFR, MSANTD4, POLR2E, MRM1, VSIR, YY1, FAM174C, PLCD1, IGF2BP2, DYRK1B, UPF3A, GALNT14, COA6, NTN3, RC3H1,
PNRC1, NBEAL1, GATD1, AP3S1, NGRN, GAK, RELA, SWI5, AIG1, NYAP1, IRAK1BP1, NOL12, CHST12, AVPI1, IRF2BP1, PLAG1, LCK, SCAF4, TEPSIN, ARF4, COPE, WASHC5, INTS3, SYT5, JDP2,
SNRPB, NXT2, BNIP3L, ASAH1, PPP1R35, CDC50A, AXL, RIDA, CABLES2, CDKN2B, PRKCSH, KIAA2013, SH3KBP1, ANKRD34A, SELENOM, BTBD2, ZFP90, PRR13, BDH1, CAVIN1, FIS1, FCSK, WTIP, POMGNT2, ARHGAP23,
TCFL5, OGFOD2, NXPH4, NSMCE4A, VAT1L, SNX5, NUB1, SGK1, MAPK1, PEX14, TRIM41, ATP2C1, KANSL2, KAZALD1, MRPL34, TXN2, SFXN1, MAP1S, MTAP, MARCHF9, PLBD2, IL17RC, VAPB, CD9, IGFBP6,
TKFC, GPD2, TRPC4AP, SOAT1, SLC39A7, SOD3, CAPZB, P3H4, PWWP2B, S100A3, LYPD3, CAPG, TOMM40, ANKRD28, RADIL, SLC35E1, PRPSAP1, FRAT1, MRPS26, ARF6, MPP1, ZMPSTE24, CHGA, ROM1, ARHGDIA,
WFDC1, PDCD6, HOOK2, EVI2A, YWHAG, TES, AADAT, ASB6, TBC1D19, TRIM44, EFCC1, SLC61A1, TAFA1, SLU7, TBC1D22A, HDAC6, PPP1R9B, SPRED2, CD151, SIPA1, ZNF444, BAG6, LRRC14, TM9SF3, PIGK,
RAP1A, ZBED3, SLC16A3, KCNN4, RAMP3, CLIP3, PDE8B, BLOC1S3, NALF1, ADGRB1, MTHFSD, NKAIN1, MYO1D, ARL2, VPS29, TM4SF1, CHMP3, LHFPL1, APLP1, PCDH8, COPS7A, MAP2, URM1, NDRG4, GNB4,
APOBR, RNF10, MTIF3, VPS35L, RAB11A, ADAMTSL5, CFAP36, TMEM165, LSG1, ARPC1B, ERGIC1, MTMR6, RNF115, SLC46A1, PRSS12, SLC35H1, ARHGEF17, SLC25A1, FRMD8, NT5DC2, GABRB3, UNC13A, VPS37D, KLHL11, MYOF,
RDM1, PSAP, UPP2, TMEM9, REC114, CLTB, PITPNA, FHIP2A, NECAP1, ATP1B3, BBX, TPP1, RUNDC1, SLC16A8, SLC45A3, MAPK13, ICMT, SMARCC2, PGP, FOXP4, EBAG9, TMEM248, INO80E, SEH1L, FIP1L1,
WRNIP1, CYB561D2, CBR1, BCL7B, BMP8A, KIF21B, NME3, ARHGEF18, RAD21, C1orf122, GTF2B, VMA12, MBD3, MGAT1, HNRNPA0, CC2D1A, CAPNS1, TSLP, ADIPOR1, ATF5, ANGPTL7, GNAI2, SHC2, RND2, NAPA,
RMND5B, CCDC34, LSM1, POLM, CHMP1A, GLRX5, UGT8, SLC33A2, CRLF2, GHDC, LMAN2, APBB1, CLN5, PDF, S100A1, INTS8, PFDN4, AMDHD2, PLAUR, MRPL20, DAGLA, SUDS3, TBC1D9B, PIN1, RBPJ,
ETV1, TMEM63A, TMEM276, ALKBH2, TMEM98, CAMSAP2, ERP29, CEP164, RALA, EPS8, PAPOLB, LURAP1, IFT57, KCNH1, PTPN3, STAC2, HSPB7, LZTS2, RPS27A, RSPH1, WDR72, POLR2M, NIT1, HDAC4, CERS2,
ASDURF, UNC119B, KAT14, TMEM106B, DOHH, CFLAR, TXLNA, SLCO4A1, PAF1, CEND1, GNPDA2, UBA6, ZNF511, PUF60, LPCAT4, PEBP1, ACTR1B, KITLG, ADISSP, ADAM22, SLC39A13, RASSF5, NFATC1, CHAC2, WWC1,
EIF3F, MAP3K10, UBL7, UBQLN1, CCDC85B, GORASP2, YIPF4, WDR17, SZRD1, SPSB3, SEC62, RIBC2, OSER1, PGRMC1, BNIP3, PRELID1, PABPC1L2B, EMP3, MCUB, CEP19, ROBO2, E2F1, KLHL32, FBXL15, CMPK1,
ARHGEF10L, DHRS7, KEAP1, HLA-DMA, SCAMP4, IQGAP1, PIEZO1, TMEM45A, LOC728743, PCTP, STMN4, NIF3L1, NAP1L1, TSEN34, ATG4B, NAGPA, MEGF8, CHMP5, DDR2, HNRNPUL2, STRAP, GOLM1, FZR1, LIMS2, CARD19,
VIM, TM9SF1, GPANK1, TFPT, MRPL52, SSTR4, DHX34, MIGA2, GOLGA3, SNX9, SH3RF3, EIF3H, DET1, PLIN3, PTBP1, MFGE8, EXOC5, FAM89B, RNF41, ANTXR2, MAP6, H2AX, NKX3-1, XPO1, SDE2,
LRRC75A, MAP1A, MAP2K7, LRSAM1, ADRA1D, ZDHHC18, NCK1, MRAS, RCC2, PAPSS2, STXBP2, PTTG1IP, CCND1, VPS35, REPIN1, MPRIP, MARK4, NPTN, TMED1, FAM8A1, SLC18A1, JMJD8, PRRX1, VAV3, OTUB1,
PLD2, CCR3, YAF2, CPNE2, MAGEH1, EPS8L2, CSK, SLC35F6, COG1, RNF40, CANT1, CEP250, KLHL36, MTPN, DAPK3, ATF6B, RAD23B, NOS1AP, TPRA1, PKN3, SLMAP, DYNC1LI2, DNAAF10, GLYCTK, OTOP1,
TPST2, CSNK1G2, SELENOF, WWC2, CBR3, TRIM56, BMI1, GMNN, FKBP8, HGS, KIF1C, MED15, SAMD1, SERPINE3, CEP295NL, MALRD1, ARHGAP17, IL11, VIPR2, RUVBL2, DPF1, SNAP47, PIP4K2A, USP8, MAP2K1,
GPRIN1, NUDC, GTPBP6, DYDC2, RNF126, FBXL8, MAT2B, RO60, LTO1, RAB19, C9orf78, CCDC61, GNB2, NR1H2, AK4, RBPMS, INHBA, CCDC68, RAB7B, ANKRD46, ELL3, TOM1L2, CCDC124, NQO1, DENND5A,
ICAM5, SSRP1, TMEFF2, CAPRIN1, DENND10, NR3C2, HMG20B, PPTC7, MITF, SIN3B, NTNG2, KHSRP, NXNL1, YPEL2, QNG1, CHST8, PHC2, FEZ2, LZTR1, MRPS34, CRLS1, KHK, SLC39A6, THBS2, MMP16,
TFE3, SMIM14, DLG5, OXSR1, MYPOP, TMEM208, RBM14, UNC45A, CRIPT, LONRF2, IFT46, GMPR2, FBXO33, TMPPE, ZNF467, WDR18, ORAI3, STUB1, MXI1, DDX6, RAB13, GSKIP, SYK, TUSC3, BCL11B,
SMDT1, IL33R, STK39, WDR81, KCNJ2, PTGES3, AP2S1, TUSC1, UBXN1, GOLGA5, B4GALNT1, CHERP, ZDHHC20, PACC1, CLIP2, CACNB3, CFAP161, METRN, KCNK12, JAM2, NBL1, KPNA4, CIB2, NIPSNAP1, YPEL1,
LPXN, SEMA4B, INTS11, COBLL1, RIN2, THAP11, EIF4G3, UBE2N, SIK3, DNAAF2, RPLP2, MANBAL, PLSCR4, ELAVL2, C1QTNF2, MGAT5, ZNF23, MAPK7, RRP1, CTSE, GNAZ, LRP11, FAM149B1, CAMK2N2, PPP3R1,
TOM1L1, SDHAF2, PLEKHB2, PPP1R37, BAHD1, S100A5, UCK1, PAFAH1B3, PLEKHJ1, PTPRF, FAM117A, BCR, ARHGAP27, H2AJ, HERPUD2, RAB2A, ACBD5, EHD2, LRRK2, GPX1, SHARPIN, MARVELD1, ENDOG, TMPRSS9, FAM174A,
NECAP2, ZNF358, CDC123, ITFG1, IER3IP1, DYNC2I2, COMTD1, IL17D, TMEM259, EXOSC4, RMDN3, TWSG1, S100A6, MBNL2, ARL16, NUMBL, CLBA1, TNFSF9, ALG5, HM13, GNAI3, MAP3K21, SEC23B, TCHH, PPIE,
SYMPK, ANXA3, SF3B5, DTWD1, YWHAQ, CBX8, BTF3, CREM, KCNC2, CREB3, SQSTM1, TTL, SF3B4, BFSP1, NUDT9, MEX3D, PPP4R3B, RNF166, EXO5, STIMATE, SLC35G1, MVB12A, DOK5, UMPS, MAP3K12,
GGACT, TRAM1, HTATIP2, NINJ1, CDC42BPB, SCAF1, TNFAIP2, REXO2, SDCBP, DHPS, GIPC1, HMGA2, SLC48A1, MKNK1, FAM184A, DPAGT1, ARPIN, RMDN2, SAMD14, NEK5, CLIC1, SRP14, WIPI2, LMO1, SPINT1,
ECEL1, TLE5, SNX6, DCTN1, PTOV1, CARMIL1, H3C1, POU2F3, PANK2, DTNB, RNF13, ANO8, GIGYF2, OSTF1, ZNF319, HTRA4, NF2, CCDC30, HS1BP3, ADAM15, VPS18, FBXO22, ALKBH6, SFT2D1, PLS1,
AURKAIP1, LAMP1, TMEM33, AKT1S1, RNF2, USP1, HS3ST6, CEP131, TMEM74, ZNF787, MMD, VPREB3, UACA, PGLS, CTSZ, TRIR, EPGN, FZD7, KIFBP, COPS2, DNAJC6, TPGS1, CRBN, MED22, BROX,
TMEM50A, ANKRD37, SEPTIN7, VENTX, LZTS3, FDX1, HCFC1R1, TMX3, ADA, STOM, SHANK3, ROCK2, GSTO1, ADD1, CORO1B, LPAR1, EPB41, ELOB, JMJD6, TWF1, FGF2, BLOC1S4, SHC4, PDCL, SAP30L,
ARFIP1, BRD2, YTHDF3, ZNHIT2, TIMP2, HSD17B11, SLC4A8, RAB1B, CETN3, DPM3, PDCD6IP, CASP8, ZBTB42, MPND, THRB, LGI2, CCK, SYS1, TMEM221, CNIH1, CHTF8, EID1, RAB21, SACM1L, TBCB,
RPS19, SLCO2A1, FAM234A, SMG5, SPG7, CITED2, DDA1, UBALD1, BCL2L2, CACTIN, COPG1, FBXW2, DBNL, NCDN, IFI30, TMEFF1, EPB41L3, ASPHD2, APOLD1, ABHD12, TBC1D10A, C19orf33, CEBPB, SPIRE2, GPATCH3,
MEDAG, GPS1, TMEM163, MAP3K6, UBE2D3, CHMP4B, HDHD2, EEFSEC, PLEKHO2, LYPLA1, PMM2, RBCK1, NOSIP, SLC9D1, CDK2AP2, UBE2W, TPD52L2, PFKFB3, YPEL3, AKT3, WNK2, OMP, GOLIM4, CHST7, STXBP5,
SLC37A3, FGF22, B4GALT7, SLC35A5, TRAF2, CHMP7, ZSWIM3, CLTA, FUT4, CHPF, PLA2G7, ELOA, EFNA5, ENKD1, MGME1, VOPP1, S100A4, SLC16A13, GDF11, CADM3, MAP1LC3B, AIMP2, TCEA1, DDIT3, SESTD1,
CDC37, PRPF40A, TANK, SLC66A1, PTPN5, THBD, CCNC, HS3ST5, MRPS28, FOXL1, ABHD8, TSPAN5, RAB29, PPP1R12C, IL19, CFDP1, MRTFA, PTMS, HMGA1, SFR1, PHLDB1, OSTM1, ATP13A2, C1orf35, GPR83,
TMUB1, GLT8D2, NAP1L3, CPNE1, GOLGA2, VCF1, B3GNT4, SNX21, NAT14, NAA30, MAFF, IFT20, CDIPT, GRIN2D, CAP1, ZNF628, SDK1, THAP7, PYURF, TMDD1, NELFE, GNAS, MESD, CGNL1, TFG,
MINDY3, RNF130, RAP1GAP, PAQR7, ZBTB7B, PROCR, DPP7, STRIP1, STRA6, CCDC126, RXRB, RHOA, TSC22D4, CEP170B, PRPH, NAA80, ABHD17A, CAB39L, KLHL21, FRAT2, SGMS2, KLC4, LCMT2, PDPN, TMCO1,
NTRK1, KIF2A, PRKCZ, AP2A1, TNS3, PTPRE, E2F6, RNF180, SPP1, AHRR, KRCC1, PLK5, RRP7A, CAST, SYF2, EVL, MGAT3, ARL6, EHD1, CCDC91, RBM47, DUSP1, RNF39, SNPH, BCAT1,
EIF5, MBLAC2, TRIM46, UBAP1, ADGRB2, DENND4C, UBE2Q2, POU3F4, PPP1R11, VPS16, LITAF, SNAP23, HAO1, SUMF1, S100A13, MUS81, ANO7, YAP1, FAM110A, CAMLG, FLNB, STK11, ARFIP2, NR2F6, TRAPPC5,
TYMP, HNRNPM, ABL1, ATG14, LY75, CTTN, REEP4, PFKL, SLC66A2, SLCO5A1, LATS2, CALM1

Decreased expression (12):
- BMX (BMX non-receptor tyrosine kinase)
- CX3CR1 (C-X3-C motif chemokine receptor 1)
- DOCK6 (dedicator of cytokinesis 6)
- HEXD (hexosaminidase D)
- KDM7A (lysine demethylase 7A)
- LARS2 (leucyl-tRNA synthetase 2, mitochondrial)
- MED1 (mediator complex subunit 1)
- N4BP2 (NEDD4 binding protein 2)
- RPL22L1 (ribosomal protein L22 like 1)
- RPS18 (ribosomal protein S18)
- SEMA4C (semaphorin 4C)
- SLC6A4 (solute carrier family 6 member 4)
